Organism: Homo sapiens
Source: Harmonizome dataset LINCS L1000 CMAP Chemical Perturbation Consensus Signatures
Set type: small molecule perturbation
Association: gene-small molecule associations by differential expression of gene following small molecule perturbation
Measurement: gene expression by L1000 assay

Increased expression (2):
- HMOX1 (heme oxygenase 1)
- HSPA1A (heat shock protein family A (Hsp70) member 1A)

Gene list: CVF-SUMO-14
